Set: BF-04-NQ13_0.1uM
Species: Homo sapiens
Database: Harmonizome dataset NIBR DRUG-seq U2OS MoA Box Gene Expression Profiles
Description: Dose=0.1uM, Benzoic acid 6,6-dimethyl-3-(1,1,4-trioxo-1,2,5-thiadiazolidin-2-yl)-5,6,7,8-tetrahydronaphthalen-2-yl ester (Novartis, 17751500)
Link: https://pubchem.ncbi.nlm.nih.gov/compound/17751500
Set type: drug perturbation
Association: gene-drug perturbation associations by differential expression of gene following drug perturbation
Measurement: gene expression by RNA-seq

Increased expression (2):
- CCNI (cyclin I)
- TRMT112 (tRNA methyltransferase activator subunit 11-2)
